# KU-C104223

Organism: Homo sapiens
Source: Enrichr library LINCS L1000 Chem Pert Consensus Sigs
Set type: genes differentially expressed after treatment with a drug or compound
Resource: https://maayanlab.cloud/sigcom-lincs/#/Download

Up-regulated or higher (246):
ABCC5, ACAT2, AKAP12, ALDH3A1, ALDOA, AMZ2, ANGPT2, ANKRD27, AOPEP, AP3S1, AURKB, AUTS2, B9D1, BNC2, BOLA1, BPHL, BRD3OS, CA12, CALB1, CALCOCO2, CANT1, CAP1, CAPN2, CBR3, CCN2,
CCNB1, CD200, CD300A, CD74, CDC20, CDK2AP2, CEACAM1, CELSR1, CETN3, CGGBP1, CHD1, CHD7, CHEK1, CHST15, CKB, COG2, COMP, CORO1A, COXFA4L2, CPB1, CPPED1, CPT1A, CRABP2, CRCT1, CRIP1,
CSGALNACT1, CSNK2A1, CTNND1, CUEDC1, CXCL3, CYC1, DACH1, DAZAP2, DCLK1, DCLRE1C, DDX3Y, DNAJB1, DSTN, E2F5, EIF1AY, EIF4A3, EIF4G1, EIF4G2, ELOC, EMX2, EPHX1, EPS8L1, ESM1, ESRP1, EZR,
FAM120A, FBXO21, FKBP1A, FLG, FLI1, FRMD4B, GAL, GAS2, GASK1B, GCLM, GLS, GLUL, GNA13, GOLT1B, GRK2, HBB, HMOX1, HNRNPA2B1, HNRNPC, HNRNPD, HNRNPH1, HSD11B2, HSPA1A, IGFBP5, IL10RB,
IL1B, ITGA4, ITPR1, ITPR2, IVNS1ABP, KCTD12, KCTD15, KDM5D, KIAA0753, KLF6, KLK8, LSP1, LTB, LYPD1, LYPLA1, MAD1L1, MAL, MAP3K1, MARCKS, MDFIC, MID1, MLF1, MMP12, MOB1A, MRPS2,
MSX1, MTERF3, MUC16, NACC2, NEDD9, NFATC3, NOL3, NOP56, NPR1, NPTX2, NR2F6, NSG1, OXA1L, PAEP, PCK1, PCNA, PCOLCE2, PCP4, PEG3, PELI1, PELO, PENK, PGAM1, PHLDA1, PLAC8,
PMEPA1, POGK, POLD4, POU4F1, PPP1R26, PPP4R1, PRMT5, PRR7, PRUNE2, PSMF1, PTBP3, PTDSS1, PTGER2, PUF60, RASSF2, RBM14, RBMS1, RCBTB2, RGCC, RHCG, RHOBTB1, RNF167, RNH1, RPIA, RPS4Y1,
RPS6KA1, RRS1, RUNX3, S100A10, SATB2, SCNN1A, SCYL2, SET, SIX2, SLC14A1, SLC22A3, SLC2A10, SLC2A3, SLC39A4, SLC4A4, SNRPA, SNRPB, SNRPB2, SNX11, SORL1, SPA17, SPON1, SPRR3, SQLE, SQSTM1,
SRC, SRSF1, SRSF6, SRSF7, SST, STK10, SULF1, SYCP2, TACC1, TAF9B, TBL1X, TCEAL2, TCIRG1, TERF1, TES, TFF1, THAP11, TLR4, TMED7, TNFAIP3, TNFRSF1A, TOR1AIP1, TPD52, TPM4, TPPP3,
TRADD, TRAF5, TRAM1, TTC39A, TUBB2A, TUBB2B, TUBB3, TUBB4B, UBE3B, UQCRB, VASP, VEZF1, WT1, WWTR1, YAP1, YTHDF1, YWHAZ, ZBED2, ZBTB10, ZC2HC1A, ZHX2

Down-regulated or lower (245):
ABCA1, ABCC4, ACO1, ACSL1, ACSL5, ADAMDEC1, ADCY1, ADH1B, ADRA2A, AGRN, AKAP7, AKR1C1, AKR1C2, AKR1C3, ALOX5, AMMECR1, ANOS1, ANPEP, AP2S1, APOD, AQP3, ARL6IP1, ATP5MF, BST2, BTG2,
C1R, C1S, C3, C4BPA, C7, CAMK2N1, CAMP, CCL19, CCL21, CCL8, CCNF, CD320, CD55, CD59, CDK14, CEACAM6, CFB, CFH, CHRDL1, CHST2, CIAPIN1, CKAP2, CLC, CLCA2, CLCN3,
CLEC7A, CNPY3, COL11A1, COL4A5, CPA4, CPS1, CRBN, CSRP1, CST3, CTSH, CXCL12, CXCL13, CXCL14, CYP2C9, DEFA4, DEPP1, DES, DLK1, DMD, DNAJA3, DST, DTX4, ECI1, EFEMP1, EHD2,
ELOB, ENO3, EOGT, EXT1, F2R, F3, FBP1, FBXO11, FSD1, FXYD3, GABRA1, GALNT14, GALNT7, GNG12, GNMT, GUSB, GZMK, HABP2, HAMP, HMGA1, HOPX, HPRT1, HSD11B1, HSD17B2, ID1,
IDO1, IFIT1, IFIT3, IGF1, IGF2BP3, IKBKE, IKZF1, IL7R, IRS2, ISG15, JCHAIN, KCNMB4, KLHDC3, KLHL21, KLRB1, KRT15, KRT5, LDB2, LGALS3BP, LIPG, LPCAT1, MAFB, MAMLD1, MAOA, MAP3K5,
MATN2, MBOAT7, MFAP4, MT1E, MT1G, MT1H, MT1M, MT1X, MYBPC1, MYL1, MYLK, NAMPT, NDRG2, NELL2, NID2, NMU, NNMT, NOTCH2NLA, NPTXR, NPY1R, NUAK1, NUPR1, OBSL1, OGFRL1, OLFM4,
OPTN, PARP12, PDGFC, PF4, PFKM, PIGT, PIK3R1, PIP5K1B, PLCB1, PLTP, PPARG, PPBP, PPL, PRAME, PRDX2, PRG2, PRKAR2B, PSAP, PSAT1, PTCH1, PTH2R, PTPRM, PXMP2, RAB29, RETSAT,
RGS13, RTN2, S100A8, S100A9, SAMD4A, SCG5, SCGB1A1, SCPEP1, SELENBP1, SELENOW, SEMA3C, SERPINA1, SERPINB5, SERPINE2, SERPINF1, SERPING1, SFRP1, SHROOM2, SIK1, SLC1A1, SLC25A13, SLC2A5, SLC30A1, SLC30A3, SLC3A1,
SLPI, SMYD3, SORD, SPINK1, SPINK2, SPP2, SRD5A1, SRPK1, SRPX, SSR4, ST13, ST3GAL5, STUB1, SUB1, SV2B, SVEP1, TACSTD2, TCF4, TCN1, TDO2, TENM1, TFPI, TM4SF4, TMEM164, TMEM45A,
TMEM59, TMT1A, TNC, TNFSF10, TNNT1, TSC22D1, TSPAN13, TST, TTN, TUBA4A, TXNDC9, TXNIP, UBE2E1, UBE3C, UBR7, UQCRQ, VDAC1, VEGFA, VSNL1, ZBTB18
